Organism: Homo sapiens
Source: Enrichr library LINCS L1000 Chem Pert Consensus Sigs
Set type: genes differentially expressed after treatment with a drug or compound
Resource: https://maayanlab.cloud/sigcom-lincs/#/Download

Up-regulated or higher (250):
ABCC5, ABCG1, ABHD5, ACKR3, ADAM28, ADD3, ADM, AHSP, AK4, AKR1C3, AOC1, AQP1, ASPA, ASXL2, ATP2B1, ATP2C2, ATP9A, AUTS2, BCAS1, BLVRB, BST1, C5AR1, CA2, CASP10, CCNB1,
CCRL2, CD36, CDC42, CDH1, CDKN2C, CETN2, CHL1, CHMP4A, CHN1, CKB, CLCA1, CLDN10, CLDN3, COBL, COL5A2, COX7B, CPOX, CSTA, CSTB, CX3CL1, DAPK1, DHRS11, DIP2C, DLX2, DNAJA3,
DOK5, EFNB2, ENC1, EPB41L4B, EPHB6, F2RL1, FBN2, FCGBP, FGFR3, FKBP10, FOXG1, FPR1, FUCA1, FZD5, FZD7, GFAP, GINS2, GJA1, GMFG, GPA33, GPC4, GPM6B, GPR37, GPRC5B, GRAMD1C,
GSTZ1, GUCY1B1, HBB, HBD, HEPH, HERC5, HERC6, HEY1, HMBS, HOXD1, HSDL2, HSPA8, HYOU1, ID1, ID4, IFI44, IFI44L, IFI6, IFIT1, IFIT2, IFIT3, IFITM1, IL13RA2, ILF2, IMPA2,
IQSEC1, IRF9, ISG15, ITM2C, ITPKB, JADE2, KAZN, KDELR3, KLK5, KLK6, KLK7, KPNA2, KRT14, KRT81, L1TD1, LEFTY1, LEPR, LGALS3, LPL, LUM, MAGI2, MAL, MAMLD1, MAP3K8, MAP4K4,
MAP7, MARCKS, MATN2, MERTK, MFAP3L, MID1, MLF1, MNDA, MRTFB, MUC16, MUC2, MUC5AC, MX1, MX2, MYO5C, MYRF, NACC2, NAT1, NEBL, NECTIN3, NFE2, NFE2L3, NID1, NLGN4X, NOTCH1,
NPAS2, NPTX2, NRGN, NT5E, OXTR, P4HTM, PALM, PCK1, PCSK1, PDGFD, PELI1, PELI2, PF4, PFKFB3, PFKL, PIP5K1B, PLBD1, PLEKHB1, PLK1, PLP1, PMP2, POLE3, PPARG, PPFIBP2, PPOX,
PPP1R16B, PPP2R2B, PRDX2, PRKCA, PROM1, PRPF4, PRUNE2, PSAT1, PTPRZ1, PTTG1IP, PTX3, RAB15, RBP4, RELB, RETREG1, RNASE2, RSAD2, RXRA, S100P, SATB2, SCN3A, SCRG1, SDC4, SELENOP, SELENOT,
SELL, SEMA5A, SEMA6A, SIRT3, SLC12A2, SLC22A4, SLC2A1, SLC39A8, SLN, SMAD6, SMPDL3A, SNX11, SOSTDC1, SOX9, SPINK2, SPINK4, SPON1, SPRY1, SSBP2, ST6GALNAC2, STEAP1, STK10, STXBP6, TAL1, TCN1,
TDO2, TENT5A, TF, TFF1, TFPI, THAP10, TIAM1, TIMP4, TLE4, TLR4, TMBIM4, TMEM100, TMOD1, TNFAIP6, TRAF4, TRIB2, TRIM28, TUBB2A, TXNIP, VDAC1, VSIG4, XK, ZDHHC11, ZNF468, ZNF586

Down-regulated or lower (247):
ABCC2, ACAA1, ACAT1, ADGRE5, ADH1B, ADH5, AEBP1, AKR1B10, AKR1C1, AKR1C2, ALCAM, ALDH1A1, ALDH1A3, ALDH3A1, AMACR, AOX1, APBB2, APOB, APOD, ARL6IP5, ASPH, ASPN, ATP2B4, AXL, BACE2,
BAG2, BHMT2, C1R, C1RL, C1S, C2CD5, C3, C7, CADM1, CALML5, CAV1, CCDC91, CCL19, CCL5, CCN1, CCN5, CCNF, CCNI, CD1C, CD72, CD8A, CD9, CDC20, CEP170, CES1,
CFB, CFI, CHGB, CLDN8, CLIC3, CNTNAP2, COL16A1, COL4A5, CPB2, CRP, CST1, CST6, CTSB, CTSZ, CXCL2, CXCL9, CYB5A, CYP4F11, DACT1, DCT, DEGS1, DHCR24, DHRS2, DHTKD1, DKK1,
DLC1, DSTN, EFEMP1, EFR3A, EIF5, EIF5B, ELOC, EMP3, ENAH, EPHX1, ERAP2, EXT1, FADS1, FADS2, FAP, FASN, FBLN1, FGA, FGB, FGFBP1, FGG, FGL1, FMOD, G6PD, GC,
GLA, GLUL, GNAS, GOLGA8A, GPNMB, GPX2, GREB1, GREM1, GSDME, GULP1, HECA, HLA-DRA, HMGB2, HMGCS1, HNRNPA0, HPGD, HSD17B6, IARS2, IDI1, IGF2BP3, IGFBP1, IGFBP6, IKBKE, IKZF1, IL7R,
INHBA, INPP4B, IPO13, IRS1, ISLR, KCNS3, KDSR, KLF2, KLRK1, KMO, KRT19, KRT7, KRT8, KYNU, LAMP5, LBH, LEF1, LPAR1, LRP8, LTBP2, LTF, MBD2, MEIS1, MFAP4, MGP,
MMP12, MMP9, MOXD1, MREG, MSL1, MSMO1, MTUS1, MYH11, MYO1B, NARS2, NFATC4, NINL, NPY, NR3C1, NRCAM, NUDT9, NUPR1, NUSAP1, NVL, OPN3, ORM1, P2RX5, PALLD, PAPSS1, PAX5,
PBX3, PDGFRL, PDIA3, PFN2, PGC, PIP, PLA1A, PLAU, PNISR, PNKP, PNMA2, PPA2, PPP3CA, PRELP, PROCR, PTGIS, RAB38, RAPGEF5, RBM26, RGS4, RGS5, RHEB, RHOD, RIMS3, RND3,
RRS1, S100A8, SCD, SCGB1D2, SCGB2A2, SERPINA3, SERPINB2, SERPING1, SETBP1, SFRP1, SFTPA2, SH3BGRL, SLC1A1, SLC39A14, SLIT2, SNAP25, SORBS2, SPCS3, SPOCK1, SQLE, SRD5A1, ST3GAL5, STAP1, STAT6, STK39,
STOM, SULF1, SVEP1, SYBU, TBC1D9, TCEAL9, TCL1A, TGM2, THBS2, THBS4, TM4SF4, TMX4, TPSAB1, TPSB2, TPST2, UBQLN2, UCHL1, UCK2, UGDH, VEGFC, VWA8, YBX3

Set: Thioacetamide
